Organism: Homo sapiens
Source: Enrichr library LINCS L1000 Chem Pert
Set type: genes differentially expressed after treatment with a drug or compound
Resource: https://clue.io/

Up-regulated or higher (43):
- AAGAB (alpha and gamma adaptin binding protein)
- ASB4 (ankyrin repeat and SOCS box containing 4)
- ASPN (asporin)
- CACNB2 (calcium voltage-gated channel auxiliary subunit beta 2)
- CD40 (CD40 molecule)
- CDK8 (cyclin dependent kinase 8)
- CTNNAL1 (catenin alpha like 1)
- CTSE (cathepsin E)
- CTSL (cathepsin L)
- EDEM1 (ER degradation enhancing alpha-mannosidase like protein 1)
- FAM234B (family with sequence similarity 234 member B)
- FKBP1A (FKBP prolyl isomerase 1A)
- IL16 (interleukin 16)
- ITGA2B (integrin subunit alpha 2b)
- ITGA5 (integrin subunit alpha 5)
- ITGA6 (integrin subunit alpha 6)
- KCNJ12 (potassium inwardly rectifying channel subfamily J member 12)
- KIF15 (kinesin family member 15)
- KLF3-AS1 (KLF3 antisense RNA 1)
- L1CAM (L1 cell adhesion molecule)
- LOX (lysyl oxidase)
- LPAR2 (lysophosphatidic acid receptor 2)
- MIS18A (MIS18 kinetochore protein A)
- MVB12B (multivesicular body subunit 12B)
- NPAS2 (neuronal PAS domain protein 2)
- NPEPL1 (aminopeptidase like 1)
- NRXN2 (neurexin 2)
- OTOF (otoferlin)
- PDE4DIP (phosphodiesterase 4D interacting protein)
- PKLR (pyruvate kinase L/R)
- PPP1R14B (protein phosphatase 1 regulatory inhibitor subunit 14B)
- REEP4 (receptor accessory protein 4)
- RPA1 (replication protein A1)
- RREB1 (ras responsive element binding protein 1)
- TAF4 (TATA-box binding protein associated factor 4)
- TAF6 (TATA-box binding protein associated factor 6)
- TAPBPL (TAP binding protein like)
- TJAP1 (tight junction associated protein 1)
- USP7 (ubiquitin specific peptidase 7)
- WNT7A (Wnt family member 7A)
- WSB2 (WD repeat and SOCS box containing 2)
- XK (X-linked Kx blood group antigen, Kell and VPS13A binding protein)
- ZNF10 (zinc finger protein 10)

Down-regulated or lower (21):
ACKR4 ARMCX6 ASMT C6orf62 COPE CPNE6 DCUN1D4 DEPDC5 DYNLL1 EPM2AIP1 EPN1 ESS2 GGCX GYG2 HFE NRIP1 P4HA2 PIN1 PMM2 PPWD1 ZNHIT2

Set: CPC016 NPC 24H-cis-(z)-flupenthixol-10.0
